STK38 knockdown 96h HEPG2
Homo sapiens, Enrichr library L1000 Kinase and GPCR Perturbations

Set type: genes differentially expressed after knockdown, knockout, mutation or overexpression of the named gene
Resource: https://clue.io/

Up-regulated or higher (300):
ABCC5, ABCF2, ACTL7A, ADAMTSL2, ADCY10, ADCYAP1R1, ADM2, AGFG2, AKAP10, AKAP13, AKAP5, AKIRIN2-AS1, AMBRA1, AMELX, ANKFY1, ANKRD26, ANKRD40, ANKS1B, AP5Z1, ARK2N, ATAD5, ATF7, ATF7IP, ATP6V0A2, ATXN3,
ATXN3L, AVPR1A, BAIAP2, BRAP, BTN2A3P, C22orf31, C2orf42, C5AR2, C6orf15, CAMK2A, CAT, CCDC186, CDC40, CDH7, CDKL2, CEP97, CHD2, CHRM3, CHRNB4, CHRNE, COX10, CSF2, CSNK1G1, DDR1-DT, DDX49,
DIAPH2-AS1, DKFZP434C153, DNAH2, DNASE2B, DRD4, DRICH1, DTNB, EDRF1, EEA1, EFNA2, ELK4, EMX1, EPB41L4A, EPS15L1, ERICH1, EXO5, EXOC7, EXOG, FAM120A, FAM224A, FASLG, FHIP2B, FKBP6, FKRP, FNDC8,
FOXD2, FOXD3, FRK, FSTL4, FUT2, FUT3, GAK, GGA3, GID4, GLRA1, GNAT1, GOLGA6A, GPATCH1, GPATCH3, GPATCH4, GPER1, GPR107, GPR3, GRIP1, GSK3A, GUCY1A2, HDGFL3, HIVEP3, HS3ST1, IFNA6,
IFNW1, IGF2R, IKBKB, IKZF1, IKZF2, IL17A, IL3, IL5, INKA2, KAZN, KCNA6, KCNG1, KIAA0753, KIF17, KIR3DX1, KNL1, KRT38, KRTAP1-3, LARGE1, LGALS13, LHX5, LIM2, LIMD1, LINC00474, LINC00574,
LINC00837, LINC01565, LINC01711, LOC100130354, LOC100131510, LOC100131825, LOC100505960, LOC730227, LYN, LZTS1, MAGIX, MAP3K13, MAU2, MINDY2, MIS18BP1, MLL4, MS4A5, MTMR3, MTNAP1, MTOR, MYF5, NECTIN1, NEUROD4, NHERF4, NIPBL,
NME6, NOX3, NPHP1, NSD3, NTSR2, OR1D2, OR7E14P, OR7E156P, OR7E24, OTOF, PADI1, PAFAH2, PAPOLA, PCDH11X, PDE12, PDE6A, PDIA2, PDPR, PEX26, PHC3, PHF24, PITX3, PKD2L2, PLA2R1, PLEKHG3,
PLEKHS1, PPARD, PPM1A, PPP4R3A, PRDM2, PRLH, PROP1, PRPS1L1, PTEN, PTGS2, PYGO1, QRICH1, QRSL1, RAB35, RAP1A, RAPGEF2, RBM19, RBM26, RBMXL2, RBPJL, RDH8, RHEB, RLBP1, ROS1, RPL22,
RPL27, RPL37, RPL39L, RPL7A, RPL9, RPS12, RPS15, RPS18, RPS19, RPS27, RPS29, RPS4X, RPSA, RRAGB, RREB1, RTCA, RUNX2, SACK1E, SART3, SCRT1, SDHB, SEMA3D, SEMA6D, SENP5, SFSWAP,
SGSM3, SH2D3C, SH3BP5, SH3GL1, SLC22A13, SLC25A5, SLC35E1, SLC39A9, SLC4A5, SLC67A2, SLC9A7, SNIP1, SOCS7, SOX2, SP1, SP2, SPOUT1, SSTR4, STAM2, SUV39H2, TAOK3, TAPT1, TAS2R8, TBL1Y, TDRKH,
TET3, TFCP2, TIPARP, TMPRSS6, TNNI3K, TNR, TOM1L2, TOP3A, TP63, TRBC2, TREML2, TRMT2A, TRPM8, TSC22D3, TSPY1, UBE3A, ULBP1, UNC5C, UPF1, USP4, USP6NL, VENTXP1, VPS53, WDR55, WNT11,
WSCD2, WWP2, ZBTB35, ZBTB7A, ZBTB7C, ZNF208, ZNF222, ZNF223, ZNF224, ZNF235, ZNF257, ZNF335, ZNF41, ZNF460, ZNF473, ZNF484, ZNF549, ZNF576, ZNF609, ZNF613, ZNF614, ZNF710, ZNF771, ZNF79, ZZEF1

Down-regulated or lower (300):
PRDM9, PREX2, BAIAP3, NPY4R, AASS, GRM1, ADRA1B, ADAMTS13, ZNF688, MAP1LC3C, OR1F2P, UBASH3A, MED14, PGP, KRT85, H2AP, ANGPT4, RNF17, ATP8B3, IAPP, POU3F4, GNAO1, HTR3B, CACNG5, LINC02249,
ART1, HTR6, CRACDL, MUS81, AP4E1, NAGLU, ODAD2, CMC4, FRS3, BTF3P11, SSB, THAP9, ZBTB14, RHCE, LOC100287483, SAMD14, FSHR, CPS1-IT1, LMAN2, SMIM2, ITSN1, KCNC4, ACTB, HS3ST3B1, RPL23AP53,
PCDHA5, FGF22, PLCH1, LOC400084, CBR4, MTHFR, MC3R, CALCR, HACL2, FUT5, TRO, ACOT11, RMND5B, H4C1, SPATA6L, PDE1C, CHRM5, IFNB1, TACR1, LIMS3, F2RL3, GDAP1, SIGIRR, SYT5, DUSP12,
TMCC2, HNF1A, UBE2D2, CABP2, NGB, MIA2, CACYBP, TXNRD3, PIWIL2, CARD14, RNF8, TTC28, ATG12, KIF25, RBBP9, SIRT5, GUCY1B2, PRKRA, EEF2KMT, HLCS, NTN1, DUT, LILRP2, PPP6R3, GPR75,
GART, TSPO2, MYO15A, LPAL2, IDI2-AS1, OR1A1, KRT8P12, TIMP1, ITFG1, DONSON, RABGAP1, P2RX3, SLC52A1, ZDHHC24, INTS3, LOC100287590, ZNF343, MAPK11, MANF, ST7L, BAZ2B, NCR1, GLP1R, VN1R1, SNHG20,
SUMO1, MTR, PSORS1C1, ARMCX4, GDF15, BCORL1, JMJD6, NXPH4, SLC7A5, POLR2L, LOC257152, CCDC134, NXPH3, MGAT3, INSL6, CCDC33, DNPEP, IGHG1, CACNB1, SCAND1, TXNRD2, IL1RAPL2, ACTR5, TRPC1, FAM76A,
ADRA1A, DSCC1, GPR45, ATF6, PIGC, FBXO21, NPY2R, HTR1D, CYP3A43, GPR32, SPATA1, RAD51B, TUB, SNCG, LINC01587, KCNJ9, LOC1720, GET1, ADCK2, SUPT3H, CEBPB, TRD, GHRHR, RNF2, HMBS,
CYP2B6, LGALS13, ZNF132, RBFA, LPAR4, ASMT, DHRS12, KCNA10, GPR137, GRIN2B, FKBPL, AFAP1, TRHR, CBLN1, EPHA5, SLC1A7, SMARCAL1, LINC00652, PSMB5, FOXJ2, EDEM2, CACNA1G, JPH2, MAGI2, OR7A17,
DHODH, EPO, PGRMC1, MIR622, BICDL1, FBXL6, UCP1, PWAR5, TNKS, IMPG2, WNT6, NFKB2, LTB4R, GRID2, CCHCR1, CDKL5, ATRAID, POMC, GH2, CACNA2D1, PRPF31, CYLD, MPL, HOXD12, TBC1D29P,
NOCT, RFX3, RIMS1, TULP1, LOC100506469, EPOR, CAPN10, FECH, SIRT3, NUDT7, TXK, IL5RA, COL19A1, ABCA2, LAMB4, IL12RB1, UBE3B, HCRT, NPHP4, HIKESHI, NTHL1, GCKR, IARS2, DNAJA4, ANP32CP,
URB1, SLC8A1, FCN2, TAAR3P, HFE, PIM1, H2BC3, UBE2O, ZMYM4, FGF23, ZMYM6, SSTR5, PHF20, IQSEC3, IQSEC2, RHD, TAAR5, METTL5, CYP2A7P1, SETD4, TRIM46, FRMD1, DNAJC6, OCM2, TMED7,
CHRNA10, CHRNA4, TBX4, PCBD1, SPACA1, DENND6B, ITGB1, PPIAL4A, ATG10, DOC2A, FAM3A, NR2E3, PCDHGA1, TBL2, PPIL6, FANCA, STX2, ZHX3, RAB40AL, CSHL1, SPAG7, CRYBB2, LOC100507619, GADD45GIP1, PDE6G
